Organism: Homo sapiens
Source: Harmonizome dataset Carcinogenome Chemical Perturbation Carcinogenicity Signatures
Set type: small molecule perturbation
Association: gene-small molecule perturbation associations by differential expression of gene following small molecule perturbation
Measurement: gene expression by L1000 assay

Increased expression (3):
ADRB2, NR1H2, COPS7A

Decreased expression (6):
PSMD10 UGDH PROM1 ADGRG3 HOXD1 GUCY2C

Gene list: CRCGN015_HEPG2_48H:P02
acedapsone 32.76 um perturbation at 48 h in HEPG2 (Carcinogenome)
